Organism: Homo sapiens
Source: Harmonizome dataset CM4AI KOLF21J CRISPRi Gene Perturbation Atlas
Set type: gene perturbation
Association: gene-gene perturbation associations by differential expression of gene A following perturbation of gene B
Measurement: gene expression by RNA-seq

Increased expression (335):
S100A1, ABCB11, RNASE9, TPRX1, BTBD16, SPDEF, WFDC11, FAM107A, PSD2, IZUMO3, LRRC71, OR2D2, CRYAA, BRICD5, MUC20, PTK6, ATP2B3, OXT, RGS21, DIO3, UBE2NL, C21orf140, CLEC6A, ASCL3, OR7D2,
TSKS, RTN4RL1, PIK3R6, MYZAP, WFDC10A, SLC2A9, FIMP1, GLTPD2, KRT86, LY6G5C, TMPRSS6, SAG, GATA3, CHRDL2, KCND3, IMPG2, CDCP2, OR52E5, OR52E4, C10orf53, SPDYE2B, AMER2, SIX6, SPAM1, CPNE5,
PLIN1, SPINK4, TRIM10, CD163, CELA3A, PCDHA7, EPPIN, MEP1A, NRN1, NPPC, ABCC9, SOX1, SELPLG, CARD18, UCN, FAM167A, ADAMTS5, ZNF492, CTRL, RUNDC3A, ERVFRD-1, RIMBP2, ALPK2, C11orf86, NHLRC4,
BAZ2B, MIA, RLN3, ACVRL1, EXOC3L4, CCR7, SPINT3, TAL2, OLAH, TRPC6, BBS5, OR2AG1, PIK3CG, FOXR1, KCNJ8, APOA2, CLIP4, SIGLEC1, ADAT3, NXNL1, COXFA4L2, CGB7, KIF3A, ALOXE3, FLACC1,
KISS1, WDR97, PPP1R14D, KASH5, CLEC4D, CPA3, MYOCOS, UBQLN3, C11orf97, AQP7, ANKRD63, CCDC198, FAM177B, TRARG1, TTC16, CBY2, DNAAF6, TYR, C17orf113, LINC02268, IL25, C22orf31, ZNF835, SMIM42, FAM240C,
CFAP126, CCNI2, TCAP, CHRNA1, VSTM5, RIPPLY2, TMEM272, LOC124903372, CLEC9A, H3C14, LHX5, FIBIN, KCNC2, MAPK15, CLDN16, EIF2S3B, CALML6, FNDC8, TCF21, ZMYND15, NACA2, GIPC3, RPA4, DDC, GBP4,
SERPIND1, OTOA, OR9Q1, APLNR, EDN3, HTD2, PMP2, ERICH4, PTH1R, ANGPTL8, HOXC13, GABRB1, CADPS, FOS, SLC6A1, ATRNL1, CRABP2, KLHL14, NFKBIA, CHIC2, CSTPP1, FCHO2, HMGA2, MTARC2, OTUD5,
SELENOH, FYTTD1, SHISAL2A, BLACAT1, PRH2, SON, U2SURP, CADM1, CDK6, NDUFA11, NCAM2, PDE6D, RCN2, ITM2A, SRP19, POLR2A, CADM2, DIS3L, PLIN3, CEP72, APLF, SH3D19, FREM3, PRH1, SSBP2,
FAM120B, M1AP, TENM4, NFIA, TUBB4B, MPRIP, ULK3, ARHGAP25, SLC30A5, RAPGEF3, APLN, OR2B6, CPTP, CKAP2, RAMP1, NPAS3, TSPAN3, LRRC61, ZNF624, PARP11, LAMTOR2, ENOSF1, CAGE1, AS3MT, CLASP1,
TPM2, STK3, PPM1K, PBK, FRYL, WNT5B, CDK13, SMIM47, ZNF506, ZC3H12B, TBC1D20, TLE2, BRAF, MCUR1, SRSF5, IGF2R, FTCDNL1, PLIN2, PPP6R3, S1PR1, SIPA1L1, SPIN4, GPX1, PRRG4, TMF1,
NFIB, ASAP1, FABP3, HEATR4, RARS2, NUP42, MYL6, GSTO1, C12orf75, PSMC3IP, ALKBH1, PWWP2B, SLFN12, CRACD, FOXP1, KCTD1, VWA8, HOOK3, SRP14, JUP, ZNF573, ODAD3, HMGN2, MTR, GREB1L,
GTPBP10, FGF13, PGAP2, MEF2A, TMEM106B, HS1BP3, RNFT2, TUBGCP5, TULP3, SCAF11, TSPAN10, CALM1, PDE10A, NFE2, CBX4, ULK2, SPON1, TUSC3, PRDM15, NTNG1, RPRD1B, ETNK1, IGFBP7, REPS1, CREM,
TEX10, FZD2, FRMD6, DTX3L, MRPL39, TBC1D5, ELMOD3, TEX15, GAA, SLC36A4, MBNL1, SLC22A17, AKR1C3, SNX14, DDX52, GUK1, MAN1A2, DTYMK, MMAB, LAT, ANKRD6, SCN11A, TAX1BP1, PNKD, CHST12,
ADA2, SDC3, SLC25A24, UBE2E1, ATAD2B, NBPF26, CTU2, ENPP4, SMYD3, MACROH2A1

Decreased expression (274):
MIB2, AASS, PHC1, AP1S3, NOA1, SPDYE17, RBFOX1, RPLP0, SPON2, RAB3A, B3GALT1, LRAT, NPR1, C7orf25, SORBS2, NAAA, FN1, APOBEC3G, HLA-DPA1, RGPD5, DGCR6, STX11, CPLX1, OR2T8, IER5L,
FABP12, TRPM1, DISP2, TTC36, PADI1, IL32, SLC34A2, FAM133A, SPDYC, PKD2L1, WNK4, OR2H2, SEMG1, MUC6, AIFM3, SLC46A3, AP5S1, PLA2G2A, IFT70B, LILRB3, CSDC2, LIF, DTL, TPPP, SLC9C2,
C1QL2, SMOC1, FAM209A, GPR34, PIRT, MTDH, L1TD1, NGDN, DIRAS1, GPR176, OSBPL10, TNK1, SPATS2L, DAZL, EEF2, PIWIL4, FAM168B, TERF1, UGP2, CEP152, CTSK, DPYSL3, COX7C, TDRD7, NUP85,
DNMT3B, ZNF678, RAC1, IFITM1, MT2A, TRPC5, HDLBP, FAU, SLC7A8, OSBPL3, CD24, RPLP2, SLC39A10, JADE1, ZIC2, F11, MFGE8, TTC39B, MT1E, AKAP7, AK4, AIG1, PPIH, MAN1B1, ZBTB44,
ZNF385D, KLK14, RPL28, BBS9, PDLIM1, CNTD1, PRAM1, PTPRG, PPP1CC, METTL8, DPPA4, FBL, TCL1A, GJA1, H2BC15, SPMIP2, TFAP2E, MGAT1, SLC1A3, ERG, LIMS2, MYCT1, EDNRB, LSM12, HM13,
PHF21B, ENPP1, MT1X, WDPCP, TPMT, HSPD1, DUT, RHEB, RPS11, PAWR, POLR3G, SLC16A1, SCGB3A2, IFNGR1, NPM1, JARID2, SYN3, PODXL, RHOT2, NUBP2, SNRPN, PTPN1, RAB39B, ANOS1, ZNF202,
ENTR1, SHISA9, HSP90AB1, TRMT1L, RPL24, DAG1, FXN, DYNC1LI1, UBR5, ARRDC2, STAT5A, NDUFB9, TXNDC16, TUBB2B, STX1B, GULP1, SELENOM, ZNF649, SLC37A4, GCNT4, OTUD7A, TIMM50, TRPC4, C1GALT1, PTPRO,
MRGPRF, SLC2A4, EIF2S3, KLF11, CLDND1, SFSWAP, PSMB4, MRFAP1, EIF3L, MLLT10, HTR7, FCHO1, TARS1, MTURN, RPL10, HNRNPD, KCNG3, NID2, PLPP3, HAUS6, XKR4, SOX4, MRPL42, L1CAM, BRMS1,
SEMA6A, RPS7, PRR11, GRID2, PGK1, TRIM71, TRIP6, ABR, KBTBD7, ALX3, RAB9B, BMP8B, CBR3, HPX, SMIM38, GLYCTK, LDB2, WDR35, TOMM20, UPK2, ZCWPW1, MAP3K5, NIBAN1, EIF3A, PRR13,
MCU, FKBP11, ROR1, MIER2, RPS2, DCXR, PEX19, C1QTNF4, MARS1, POU6F1, VASH1, CLASRP, TFG, NELL2, PLA2G4A, THYN1, CACNG7, MPLKIP, DUSP6, ZIC5, SLTM, DHX15, SRI, USP9X, RABEP1,
EEF1A1, ZBED1, PSME1, ZNF587B, NLGN4X, RPS6, BFAR, SELENON, NR2C2AP, MORC4, ISG20, LIN37, TAF4B, IKBKB, RRBP1, SFXN2, SBK1, ATF4, COL13A1, RBPJ, SKAP1, H2AC12, CIB1, ARHGAP17

Gene list: TMX2
thioredoxin-related transmembrane protein 2.  (NCBI Entrez Gene Database, 51075)
